Organism: Homo sapiens
Source: Harmonizome dataset Tahoe Therapeutics Tahoe 100M Perturbation Atlas
Set type: drug perturbation
Association: gene-drug perturbation associations by differential expression of gene following drug perturbation
Measurement: gene expression by RNA-seq

Increased expression (100):
MLPH, GBE1, PHF3, FNIP1, ASPH, RNF149, SYNE2, B4GALT5, PLOD2, ARRDC3, PTBP3, RAD51B, ARGLU1, GULP1, PACSIN2, ZNF395, VEGFA, HNRNPA1, NDRG1, ATP2C2, ERRFI1, P4HA1, UACA, DNAJC15, FNDC3B,
ZBTB20, BACE2, CANX, KIF16B, N4BP2L2, BCLAF1, ERO1A, RALGAPA2, SRRM2, VPS13C, KMT2E, ZKSCAN1, ZNF638, PCBP2, FHIP1A, DSCAM, SAMD4A, ARHGEF10L, BHLHE40, TMC5, DST, ESYT2, DDX17, UTY, RAD23B,
SRRM1, MBOAT2, DSPP, KTN1, ALPK1, UBR2, OARD1, GPCPD1, MYO10, RPL7, ZMYND8, TSC22D1, MGAT5, DHRS3, MYH9, ABCA1, SLC2A1, NPM1, MXI1, RERE, KLHL24, SCAPER, DENND4C, RSRC2, PDZD8,
NFE2L1, IFNGR1, PHC3, FOSL2, MTUS1, PGK1, SKAP2, GALK2, PADI1, BNIP3L, PFKP, RPS3, HNRNPDL, SKIC3, TAPBP, PFKFB3, SCARB1, FNDC3A, ITGA3, NCOR2, LUC7L3, SMAD3, NPEPPS, TRIO, ABCA5

Decreased expression (100):
- STAT1 (signal transducer and activator of transcription 1)
- HSPA5 (heat shock protein family A (Hsp70) member 5)
- LCN2 (lipocalin 2)
- GMDS (GDP-mannose 4,6-dehydratase)
- TPT1 (tumor protein, translationally-controlled 1)
- ANXA2 (annexin A2)
- HLA-B (major histocompatibility complex, class I, B)
- RIGI (RNA sensor RIG-I)
- ARHGAP26 (Rho GTPase activating protein 26)
- EPSTI1 (epithelial stromal interaction 1)
- PARP14 (poly(ADP-ribose) polymerase family member 14)
- LMO7 (LIM domain 7)
- SLC12A2 (solute carrier family 12 member 2)
- EXT1 (exostosin glycosyltransferase 1)
- GAPDH (glyceraldehyde-3-phosphate dehydrogenase)
- MX1 (MX dynamin like GTPase 1)
- SQSTM1 (sequestosome 1)
- SP100 (SP100 nuclear body protein)
- CYP3A5 (cytochrome P450 family 3 subfamily A member 5)
- RRBP1 (ribosome binding protein 1)
- LYZ (lysozyme)
- INTS6 (integrator complex subunit 6)
- EGR1 (early growth response 1)
- ANKRD10 (ankyrin repeat domain 10)
- HSP90B1 (heat shock protein 90 beta family member 1)
- NPSR1 (neuropeptide S receptor 1)
- RNF213 (ring finger protein 213)
- IRF1 (interferon regulatory factor 1)
- EPHB2 (EPH receptor B2)
- MACC1 (MET transcriptional regulator MACC1)
- XAF1 (XIAP associated factor 1)
- ITGA6 (integrin subunit alpha 6)
- MX2 (MX dynamin like GTPase 2)
- IFIT3 (interferon induced protein with tetratricopeptide repeats 3)
- DNAJC3 (DnaJ heat shock protein family (Hsp40) member C3)
- HLA-C (major histocompatibility complex, class I, C)
- RAB7A (RAB7A, member RAS oncogene family)
- RABGAP1L (RAB GTPase activating protein 1 like)
- IFI6 (interferon alpha inducible protein 6)
- TNFRSF10B (TNF receptor superfamily member 10b)
- C6orf132 (chromosome 6 open reading frame 132)
- PLSCR1 (phospholipid scramblase 1)
- HCN1 (hyperpolarization activated cyclic nucleotide gated potassium channel 1)
- LOC112694756 (uncharaterized LOC112694756)
- NCOA7 (nuclear receptor coactivator 7)
- ERN1 (endoplasmic reticulum to nucleus signaling 1)
- TJP1 (tight junction protein 1)
- ATP1B1 (ATPase Na+/K+ transporting subunit beta 1)
- MYO1E (myosin IE)
- RSAD2 (radical S-adenosyl methionine domain containing 2)
- PMP22 (peripheral myelin protein 22)
- PERP (p53 apoptosis effector related to PMP22)
- POLR2A (RNA polymerase II subunit A)
- SPATS2L (spermatogenesis associated serine rich 2 like)
- VCL (vinculin)
- GCLC (glutamate-cysteine ligase catalytic subunit)
- ACTG1 (actin gamma 1)
- PTMA (prothymosin alpha)
- PARP4 (poly(ADP-ribose) polymerase family member 4)
- HM13 (histocompatibility minor 13)
- ZC3HAV1 (zinc finger CCCH-type containing, antiviral 1)
- TMSB10 (thymosin beta 10)
- NF1 (neurofibromin 1)
- EPS8 (EGFR pathway substrate 8, signaling adaptor)
- ARIH1 (ariadne RBR E3 ubiquitin protein ligase 1)
- MAP7 (microtubule associated protein 7)
- ZNFX1 (zinc finger NFX1-type containing 1)
- ZSWIM6 (zinc finger SWIM-type containing 6)
- IFIH1 (interferon induced with helicase C domain 1)
- MUC13 (mucin 13, cell surface associated)
- ARF1 (ARF GTPase 1)
- NT5C2 (5'-nucleotidase, cytosolic II)
- PAN3 (poly(A) specific ribonuclease subunit PAN3)
- ERBIN (erbb2 interacting protein)
- LAP3 (leucine aminopeptidase 3)
- PATJ (PATJ crumbs cell polarity complex component)
- BTBD9 (BTB domain containing 9)
- DDX60L (DExD/H-box 60 like)
- ELOF1 (elongation factor 1)
- PDIA3 (protein disulfide isomerase family A member 3)
- NFKBIZ (NFKB inhibitor zeta)
- HMGB1 (high mobility group box 1)
- ABLIM1 (actin binding LIM protein 1)
- ARHGAP5 (Rho GTPase activating protein 5)
- PRKCA (protein kinase C alpha)
- TRERF1 (transcriptional regulating factor 1)
- SLC7A1 (solute carrier family 7 member 1)
- TFRC (transferrin receptor)
- SDC4 (syndecan 4)
- TM4SF1 (transmembrane 4 L six family member 1)
- S100A10 (S100 calcium binding protein A10)
- DDX60 (DExD/H-box helicase 60)
- MECOM (MDS1 and EVI1 complex locus)
- STAU1 (staufen double-stranded RNA binding protein 1)
- P4HB (prolyl 4-hydroxylase subunit beta)
- EFNB2 (ephrin B2)
- VDAC1 (voltage dependent anion channel 1)
- DDX5 (DEAD-box helicase 5)
- RUNX1 (RUNX family transcription factor 1)
- S100A6 (S100 calcium binding protein A6)

Set: Larotrectinib sulfate_COLO 205
Larotrectinib sulfate perturbation in COLO 205 cell line (Tahoe Therapeutics)
